Organism: Homo sapiens
Source: KnockTF
Method: differential expression after knockdown or knockout of a transcription factor or cofactor; direction is not given

Most changed genes, in the source's order (500):
CATSPER4, ASIC5, TTTY9A, HOXC11, COL6A6, OR2W1, LOC100134368, OR2V2, LYLDT1, GLIPR1L1, KLKB1, DLGAP1, CFAP73, LOC340094, SCARNA14, SNORD91A, CHST9, OR1M1, CLEC7A, PENK, ENTPD3, SNORD114-7, GSTA2, TRIM60, CRHBP,
CD300LD, TTTY8, ADCY2, SLC25A31, FLT1, KRT6B, PDPN, PRF1, CASQ2, SLC13A5, SPMAP2, LINC03042, NR1H4, OR52E8, ALB, FAM187B, SNORD45C, TCL6, TIGIT, SLC5A4, ASCL3, LOC100329135, TEX11, CPN2, NDP,
CBLN4, ARHGAP20, KLHDC1, LY86-AS1, NUP210L, CTXN3, FAM78B, KIF13A, RAD51AP2, SUPT20HL2, NEUROG1, HRH4, OR7G2, DSCAML1, CCDC33, SEPTIN1, FAS-AS1, GSTTP2, CNTN5, BST1, ENPEP, CARMIL1, OLFML1, RARB, SERPINA11,
FGFBP1, LOC727677, ADAMTS18, GYS2, TM4SF20, CD300C, MOGAT3, ZNF285, LOC286467, TIMD4, PKHD1L1, ENDOU, ACSM1, MYADML, FGF20, SNORD92, MARVELD3, NPSR1, OR2A7, PTPRCAP, CIART, TDRD5, C9orf72, PTH, SLC38A4,
AMBP, OR2G2, TPH2, KRTAP12-3, TSLP, AQP3, PNLDC1, OR10X1, ALK, ARHGAP28, TARM1, GSTA3, TRAF3IP3, OR10H4, SYK, KRT20, KCNJ9, CSH2, SNORD116-29, LHFPL7, MLC1, BTC, SNORA58, LCN2, REG1B,
R3HDML, GPR141, SERPINA7, INSRR, SLC22A12, MIA, MRGPRX1, APOBEC3D, HCG22, CRACD, PTN, ADGRV1, GCNT1, PLIN1, SBK1, ZG16, OR2D3, IDO2, CCDC60, LYPD4, LOC100131060, TLR8, TNFRSF10A-DT, SYN1, AMELX,
LOC255130, SULT1C2, PIRT, LRRC70, LY6D, LEMD1, PAGE3, C2orf78, PRND, KLHL32, POM121L2, SNORD101, SLC2A13, ZNF641, OR6N2, TEX15, OR10G8, DIAPH2, KCNN2, NUTM2D, TEKT5, TVP23A, LTC4S, RASGEF1A, KRT33B,
SCT, RASSF10, TSPAN7, CPN1, B3GALT5, MLNR, LOC100129931, NR3C2, PCDHA10, TAL1, PRKCB, KLHL34, NEU2, SKAP1, FGFR2, TLR9, OVGP1, PRSS33, TMEM98, ACTG2, TAT, GRAP, SNORD70, SPINT3, OR2T27,
POF1B, GBX1, ACVR1B, P2RX1, ENPP6, LOC219347, LINC01587, OR52I2, TEX19, ALDH3A1, RALGPS1, PTGER1, DEFA5, IGFBP5, SNORA69, ABCA12, POTEB, MYEF2, PTGIS, PNMA3, HSPA6, FAM170B, C6orf52, GPR37L1, GATA1,
CARTPT, GGT8P, B4GALT6, OCLM, NR5A1, GPR21, IFNL1, CCR8, CTTNBP2, HEMK1, BTBD17, MOGAT2, P2RY4, DEFA10P, ADGRG5, FOLR3, RHOXF1, SNORD114-8, C8A, LHX9, SRGN, ADH4, IGFBP1, GLYCAM1, LOC388942,
LOC79015, PXT1, PROKR2, GDPD4, SNAR-B1, LPAR6, SLC28A2, WFDC10B, LEFTY1, PROP1, MED12L, POU1F1, SNORD64, SACK1E, RXFP1, CELF3, IFITM5, BCO2, PRSS38, FRMD4B, RIMS2, HEATR4, ZNRF4, CPB1, SERPINB13,
ZNF589, IL21, LOC283104, CREG2, LCE3C, MS4A4A, LTA, MPV17L, TBR1, LINGO3, PLVAP, PLXNA4, SNORD114-9, FBXO15, MMEL1, PTPN5, LCE2A, CLDN17, CXorf58, GPD1, DEFB121, SNORD11B, FMO2, CHRNA3, HSD17B3,
SLIT2, RNF217-AS1, TMTC2, SASH3, KCNA10, TMEM31, DLX3, FGFBP3, LOC100129520, SPDYE4, HOXA11, LRRC15, TCP11L2, LGI1, SLC30A2, PWAR5, REG1CP, ISM1, DRC3, KCNK2, NAALADL2, UOX, SNORD56B, ZNF229, PTCRA,
CCDC62, LOC100240734, FSHR, KRTAP20-3, PYCARD, SMC1B, NKX2-8, RIPK3, OTUD6A, ZCCHC12, GZMH, DEFB123, GLDN, ATP6V0D2, BLK, KBTBD8, CYP4A22, NATD1, TRHDE, ABCC8, WNT7B, STUM, PKD1L1-AS1, TULP1, CRYGS,
CYP2F1, B3GAT2, KIR2DL4, ICOS, HPGD, CRYBB1, GALP, BANF2, LILRB4, TMC5, RSPH4A, KPNA7, IFNB1, OR2H2, C4orf17, BFSP2, PNN, LOC643406, CSDC2, CYP26B1, TF, OR10K1, DUSP26, MFAP4, MS4A5,
CIMIP2B, ARHGEF25, RBP5, GNG3, SV2C, TMEM92, PRAMEF1, CDX2, LOC644100, SPANXN2, HTR3C, TMCO5A, CA2, IL36R, FLJ33065, ARHGAP15, ILDR2, GIP, OR2T12, KLHL31, ORM2, OVCH1, DCST2, MRGPRD, CDH9,
MGC16142, LOC439949, CD38, GPR27, PCDHA9, HCLS1, CARNS1, PTPRN, OXGR1, CCDC89, COLQ, SHTN1, TTPA, LEUTX, LLGL1, HSPA12B, LOC100288814, ACRV1, NLRP14, OR52K2, OPN1SW, CLCA2, LOC402160, PLEKHG1, SERPINE3,
CILP, FCN2, NEU3, ADRA2B, LRRN4, SACK1A, SNORA46, PIK3CG, LRRC52, SLCO1B1, SPATA12, PDX1, RBP4, COL4A3, SV2B, OR51B2, CACNA2D4, GFI1, CHP2, SYP, PEG3-AS1, ZSCAN10, LOC641518, CHSY3, CTSG,
CLCNKB, OTC, CDR1, SNORA2B, OR2W5, HDAC10, OR10H1, ARL14, ZNF221, MDS2, MROH9, TRIM51, NPW, LSAMP, FGD2, SLC35F1, SKOR1, VIPR2, RAB14, MYH2, PRMT8, RMST, ZSWIM5, FAM167A-AS1, ADGRF4,
MYH7B, HNF1B, GPR15LG, SPMIP3, DKK4, LOC400685, ACTL8, CD79B, LINC00593, LINC00597, PLD4, STMND1, SPAG17, ANO9, SPINK6, PDHA2, SCARNA10, H6PD, RTP2, DUSP7, GALNT17, PHGR1, CYP26C1, ANO3, SNORD114-31

Perturbed factor: ARID1A (DataSet_03_014)
